CRCGN013_HEPG2_24H:B20
Homo sapiens, Harmonizome dataset Carcinogenome Chemical Perturbation Carcinogenicity Signatures

caffeine 20.2 um perturbation at 24 h in HEPG2 (Carcinogenome)

Set type: small molecule perturbation
Association: gene-small molecule perturbation associations by differential expression of gene following small molecule perturbation
Measurement: gene expression by L1000 assay

Increased expression (46):
P4HTM, NUDT9, PRR15L, ABCC5, CHMP6, CXCL2, RFNG, MAMLD1, PPARG, NR1H2, CCNF, NOTCH1, MAP3K4, PEX11A, CBR3, HLA-DRA, RRS1, ADO, LRP10, NOL3, UGDH, NOSIP, ADRB2, CHN1, GPER1,
SNAP25, TXNRD1, SLC27A3, ASCC3, KLHL21, SLC25A14, MYLK, ABCB6, MYC, DRAP1, GSTZ1, INPP1, NXPE3, VGLL4, GPS1, CASC3, TIAM1, NPLOC4, PTPRT, WDR6, DCXR

Decreased expression (28):
- PCNA (proliferating cell nuclear antigen)
- CCNB2 (cyclin B2)
- HSPB1 (heat shock protein family B (small) member 1)
- NCK1 (NCK adaptor protein 1)
- PPP2R3C (protein phosphatase 2 regulatory subunit B''gamma)
- RPS4Y1 (ribosomal protein S4 Y-linked 1)
- PECR (peroxisomal trans-2-enoyl-CoA reductase)
- PKIG (cAMP-dependent protein kinase inhibitor gamma)
- IARS2 (isoleucyl-tRNA synthetase 2, mitochondrial)
- MAPK13 (mitogen-activated protein kinase 13)
- HMG20B (high mobility group 20B)
- EXT1 (exostosin glycosyltransferase 1)
- FGFR4 (fibroblast growth factor receptor 4)
- MAP4K4 (mitogen-activated protein kinase kinase kinase kinase 4)
- DNTTIP2 (deoxynucleotidyltransferase terminal interacting protein 2)
- KDM3A (lysine demethylase 3A)
- CD320 (CD320 molecule)
- TM9SF3 (transmembrane 9 superfamily member 3)
- NFIL3 (nuclear factor, interleukin 3 regulated)
- RFC2 (replication factor C subunit 2)
- TMEM97 (transmembrane protein 97)
- ILK (integrin linked kinase)
- NRIP1 (nuclear receptor interacting protein 1)
- ALDOC (aldolase, fructose-bisphosphate C)
- BNIP3L (BCL2 interacting protein 3 like)
- PITX1 (paired like homeodomain 1)
- CCP110 (centriolar coiled-coil protein 110)
- AMBP (alpha-1-microglobulin/bikunin precursor)
